Organism: Homo sapiens
Source: Enrichr library LINCS L1000 Chem Pert
Set type: genes differentially expressed after treatment with a drug or compound
Resource: https://clue.io/

Up-regulated or higher (168):
GRID2, DYNLT1, MVB12B, ENDOU, INPP5D, CAPRIN1, UBQLN2, ADAM11, ABCA1, DTNA, CARHSP1, TRIM13, ITGA2B, MIA2, ZC3H7B, CDKN2D, FOXG1, CLU, FAIM, DPF2, NOX4, PAX4, CALM1, CD300A, ATXN10,
GPC1, PTK2B, FOXL1, KHDRBS3, NRL, CCR9, APC2, OAT, SYNGR3, HTR3A, CEP76, ASIC2, CREB3L1, GAP43, AKT1, NKAPD1, FOXF1, ASMTL, INF2, HCRT, SNCA, ATP2B1, COLGALT2, GADD45B, CEP68,
ZWINT, CEP72, CEP85, CBLL1, NUP42, RAP1GAP, ABCF2, B9D2, STIMATE, JPT2, EIF3M, GTF2H3, CFH, CCDC106, TENT4A, PLCE1, FBXL12, CYP2R1, APEH, ADCY2, GDF10, ASRGL1, DLEC1, CEP164, IFT20,
ARHGEF3, CALU, ADH5, FOXRED2, BZW1, DBH, PSMB8, ESR1, AMACR, BIRC2, BRAP, TMEM59L, CLDN7, CYLD, IL16, PDGFRA, IQGAP1, GYS1, EPS8L2, AP3D1, ENSA, ABCA4, CDC42EP1, CPD, HOMER2,
GAPDH, DPM2, CDHR1, FAM135A, KCNJ12, APOE, EDDM3B, RENBP, ERLIN1, VWA7, IFT122, ADCY9, ACVR1, SEC63, CAPZA2, ARHGAP22, DCAF11, ZXDB, DCK, GNL3L, ARHGAP19, PPIA, UNC93B1, CNPPD1, CRY2,
SIRT3, AKR1C3, WASHC3, ADCYAP1, SLC2A6, PKP3, TCP11L1, CDC14A, TIMCC, KATNA1, NOP14-AS1, TANK, PRY, HEMK1, ETV2, FLJ42627, ESD, CCDC144A, PPFIBP2, CCL25, MPIG6B, NR1H2, GRN, KIR2DS5, CAPG,
GHR, RNASET2, HAVCR1, PPIL2, DKK3, TLCD3A, ERAL1, KAT7, CACNG5, C2CD3, PTN, AASS, SHC1, ZWILCH, HSD17B11, DDB2, BHLHE40, KCNJ3

Down-regulated or lower (180):
AASDHPPT, ABHD2, ACOT13, ACTB, ACTR5, ADAM10, ADAM5, ADCY1, ADD3, ADGRE3, ALAD, ALDOA, ALDOC, AMD1, AMH, ANKHD1, ANKRD13C-DT, ANKRD2, ANKRD36BP2, ANXA2, ANXA5, AP4S1, APAF1, APPBP2, ARHGDIB,
ARHGEF10, ARHGEF40, ARL1, ARMC8, ARSB, ASB1, ASTN1, ATM, ATP2A3, ATP5MJ, ATP6V1D, ATP8B2, ATP8B4, ATP9A, BABAM2, BAD, BCAR3, BCL6, BCL7A, BTN3A1, C22orf31, C2CD2, C6orf62, CAPNS1, CASP10,
CASP3, CCDC33, CCDC40, CD3G, CD47, CD7, CD84, CD86, CDC14A, CDC25A, CDH18, CDKL5, CENPA, CES3, CETN3, CHD3, CHIC2, CHKA, CLDN9, CLEC1B, CLEC5A, CMA1, CMPK1, CNIH1, CNTLN,
COA1, COL4A6, COL5A1, CPNE3, CRISP3, CRK, CRYBB1, CST1, CTNND1, CTNS, CTSD, CYP3A43, DAXX, DBN1, DCP1A, DEGS1, DUSP3, EED, EFCAB14, EFNA4, EGFL6, EGFR, ELMO1, FERMT2, FGF18,
FGFR2, FLJ11292, FOLH1, FOXJ3, FRAT1, FRAT2, FUBP1, FUT2, FYN, GABPB1, GABRA5, GABRG2, GFI1B, GMIP, GMPR2, GNAS, GPATCH3, GPD2, GPR161, GPR25, GPX7, GRK3, GTF2A1, GUCA2B, GUCY1A2,
H2AC8, H2AZ2, H2BC5, HNRNPC, HOXD10, HPCAL4, HPGDS, HROB, IKBKB, IKBKE, IL1R1, JMJD6, KIAA0753, KIFBP, KLHL22, KYAT3, LSR, MACF1, MNAT1, MSH6, MYL9, NIBAN1, NPAS1, NQO2, NRSN2,
NRTN, NTRK2, OXCT1, P4HA2, PAFAH1B3, PLEKHH3, POP4, PPP1R13B, PSME2, RAB31, REEP4, RETREG2, RPL39L, RPN1, RTL10, SACK1E, SATB1, SOX11, STAT5B, TFDP1, TGFBR2, TIMM17B, TJP1, TOR1A, TRAPPC6A,
YRDC, ZC2HC1C, ZMYM2, ZNF821, ZNF862

Gene list: CPC012 MCF7 24H-BRD-K81795824-10.0
